Organism: Homo sapiens
Source: Harmonizome dataset CMAP Signatures of Differentially Expressed Genes for Small Molecules
Set type: small molecule perturbation
Association: gene-small molecule associations by differential expression of gene following small molecule perturbation
Measurement: gene expression by microarray

Increased expression (98):
- BTBD7 (BTB domain containing 7)
- ATXN2L (ataxin 2 like)
- COL5A2 (collagen type V alpha 2 chain)
- F12 (coagulation factor XII)
- SOCS7 (suppressor of cytokine signaling 7)
- SERPINA5 (serpin family A member 5)
- RASGRP2 (RAS guanyl releasing protein 2)
- TMPRSS15 (transmembrane serine protease 15)
- HSD17B6 (hydroxysteroid 17-beta dehydrogenase 6)
- TCP1 (t-complex 1)
- EPHB3 (EPH receptor B3)
- PTGDS (prostaglandin D2 synthase)
- CYP2C9 (cytochrome P450 family 2 subfamily C member 9)
- PHLDA1 (pleckstrin homology like domain family A member 1)
- SCAMP5 (secretory carrier membrane protein 5)
- ZNF407 (zinc finger protein 407)
- DMP1 (dentin matrix acidic phosphoprotein 1)
- NCS1 (neuronal calcium sensor 1)
- MYO6 (myosin VI)
- AIF1 (allograft inflammatory factor 1)
- ZNF580 (zinc finger protein 580)
- RBP4 (retinol binding protein 4)
- SPACA9 (sperm acrosome associated 9)
- HCN4 (hyperpolarization activated cyclic nucleotide gated potassium channel 4)
- ZNF460 (zinc finger protein 460)
- TIMP2 (TIMP metallopeptidase inhibitor 2)
- WDTC1 (WD and tetratricopeptide repeats 1)
- MVD (mevalonate diphosphate decarboxylase)
- TRIM3 (tripartite motif containing 3)
- PKLR (pyruvate kinase L/R)
- ELSPBP1 (epididymal sperm binding protein 1)
- WWOX (WW domain containing oxidoreductase)
- GIPC1 (GIPC PDZ domain containing family member 1)
- URB1 (URB1 ribosome biogenesis factor)
- IGHM (immunoglobulin heavy constant mu)
- SOCS1 (suppressor of cytokine signaling 1)
- RRP12 (ribosomal RNA processing 12 homolog)
- RUNX1T1 (RUNX1 partner transcriptional co-repressor 1)
- PGP (phosphoglycolate phosphatase)
- SLC48A1 (solute carrier family 48 member 1)
- NFKBIB (NFKB inhibitor beta)
- HAB1
- LMNA (lamin A/C)
- RUNX1 (RUNX family transcription factor 1)
- DNAJB5 (DnaJ heat shock protein family (Hsp40) member B5)
- RPL7 (ribosomal protein L7)
- TPD52L1 (TPD52 like 1)
- GMPR (guanosine monophosphate reductase)
- SLC1A2 (solute carrier family 1 member 2)
- SLC35A2 (solute carrier family 35 member A2)
- SLC7A8 (solute carrier family 7 member 8)
- GLP1R (glucagon like peptide 1 receptor)
- MYOF (myoferlin)
- SORBS1 (sorbin and SH3 domain containing 1)
- TP53TG5 (TP53 target 5)
- KHDRBS3 (KH RNA binding domain containing, signal transduction associated 3)
- DDX51 (DEAD-box helicase 51)
- TMEM187 (transmembrane protein 187)
- GSTA3 (glutathione S-transferase alpha 3)
- DRD2 (dopamine receptor D2)
- SIPA1L1 (signal induced proliferation associated 1 like 1)
- ARHGAP44 (Rho GTPase activating protein 44)
- HEYL (hes related family bHLH transcription factor with YRPW motif like)
- CNTN1 (contactin 1)
- FTCD (formimidoyltransferase cyclodeaminase)
- C11orf16 (chromosome 11 open reading frame 16)
- CCNP (cyclin P)
- NRAP (nebulin related anchoring protein)
- COBLL1 (cordon-bleu WH2 repeat protein like 1)
- PRDM1 (PR/SET domain 1)
- ING2 (inhibitor of growth family member 2)
- NLRP1 (NLR family pyrin domain containing 1)
- QPCTL (glutaminyl-peptide cyclotransferase like)
- NPHS1 (NPHS1 adhesion molecule, nephrin)
- NOP16 (NOP16 nucleolar protein)
- GRM1 (glutamate metabotropic receptor 1)
- BCL2 (BCL2 apoptosis regulator)
- FER1L4 (fer-1 like family member 4 (pseudogene))
- PML (PML nuclear body scaffold)
- CLCN7 (Cl-/H+ antiporter 7)
- SETD1A (SET domain containing 1A, histone lysine methyltransferase)
- ELN (elastin)
- HEXIM1 (HEXIM P-TEFb complex subunit 1)
- TTLL5 (tubulin tyrosine ligase like 5)
- CDON (cell adhesion associated, oncogene regulated)
- NPFFR1 (neuropeptide FF receptor 1)
- PCSK6 (proprotein convertase subtilisin/kexin type 6)
- PLXNB2 (plexin B2)
- TREM2 (triggering receptor expressed on myeloid cells 2)
- NDUFAF5 (NADH:ubiquinone oxidoreductase complex assembly factor 5)
- SLC6A13 (solute carrier family 6 member 13)
- DHX34 (DExH-box helicase 34)
- JMJD4 (jumonji domain containing 4)
- PDE8B (phosphodiesterase 8B)
- AXIN1 (axin 1)
- BMP6 (bone morphogenetic protein 6)
- SLC11A1 (solute carrier family 11 member 1)
- SEC14L5 (SEC14 like lipid binding 5)

Decreased expression (99):
- ACADS (acyl-CoA dehydrogenase short chain)
- ADAMTS1 (ADAM metallopeptidase with thrombospondin type 1 motif 1)
- ADPRM (ADP-ribose/CDP-alcohol diphosphatase, manganese dependent)
- AGBL5 (AGBL carboxypeptidase 5)
- APOBEC3C (apolipoprotein B mRNA editing enzyme catalytic subunit 3C)
- ARL15 (ARF like GTPase 15)
- ARMC7 (armadillo repeat containing 7)
- ASGR2 (asialoglycoprotein receptor 2)
- ASPSCR1 (ASPSCR1 tether for SLC2A4, UBX domain containing)
- BBS7 (Bardet-Biedl syndrome 7)
- BCKDHA (branched chain keto acid dehydrogenase E1 subunit alpha)
- C6orf47 (chromosome 6 open reading frame 47)
- CDK5RAP2 (CDK5 regulatory subunit associated protein 2)
- CEP70 (centrosomal protein 70)
- CORO7 (coronin 7)
- CPTP (ceramide-1-phosphate transfer protein)
- CRELD2 (CRELD disulfide isomerase 2)
- CRNKL1 (crooked neck pre-mRNA splicing factor 1)
- CXCR2 (C-X-C motif chemokine receptor 2)
- DCAF17 (DDB1 and CUL4 associated factor 17)
- DDA1 (DET1 and DDB1 associated 1)
- DKK2 (dickkopf Wnt signaling pathway inhibitor 2)
- DTX4 (deltex E3 ubiquitin ligase 4)
- EGR2 (early growth response 2)
- EPHX1 (epoxide hydrolase 1)
- GALE (UDP-galactose-4-epimerase)
- GID4 (GID complex subunit 4 homolog)
- GMCL1 (germ cell-less 1, spermatogenesis associated)
- GMIP (GEM interacting protein)
- GPATCH2 (G-patch domain containing 2)
- GPR65 (G protein-coupled receptor 65)
- H2BC11 (H2B clustered histone 11)
- HPSE (heparanase)
- HSPBP1 (HSPA (Hsp70) binding protein 1)
- IFIT1 (interferon induced protein with tetratricopeptide repeats 1)
- INTS11 (integrator complex subunit 11)
- IP6K1 (inositol hexakisphosphate kinase 1)
- KDM7A (lysine demethylase 7A)
- KIF24 (kinesin family member 24)
- KLF13 (KLF transcription factor 13)
- KPTN (kaptin, actin binding protein)
- LDAF1 (lipid droplet assembly factor 1)
- LGALS9 (galectin 9)
- LGR4 (leucine rich repeat containing G protein-coupled receptor 4)
- LINC00115 (long independently transcribed non-coding RNA 115)
- LINC00597 (long independently transcribed non-coding RNA 597)
- LOC157562
- LPAR6 (lysophosphatidic acid receptor 6)
- LRIG2 (leucine rich repeats and immunoglobulin like domains 2)
- MAGEB2 (MAGE family member B2)
- MAK (male germ cell associated kinase)
- MANEA (mannosidase endo-alpha)
- MAP1S (microtubule associated protein 1S)
- MAP3K20 (mitogen-activated protein kinase kinase kinase 20)
- MCOLN1 (mucolipin TRP cation channel 1)
- METTL16 (methyltransferase 16, RNA N6-adenosine)
- MGAT4A (alpha-1,3-mannosyl-glycoprotein 4-beta-N-acetylglucosaminyltransferase A)
- MINDY3 (MINDY lysine 48 deubiquitinase 3)
- MIR22HG (MIR22 host gene)
- MOCOS (molybdenum cofactor sulfurase)
- MTNAP1 (mitochondrial nucleoid associated protein 1)
- NTSR1 (neurotensin receptor 1)
- PAQR6 (progestin and adipoQ receptor family member 6)
- PARG (poly(ADP-ribose) glycohydrolase)
- PCNX4 (pecanex 4)
- PIP5K1C (phosphatidylinositol-4-phosphate 5-kinase type 1 gamma)
- POLM (DNA polymerase mu)
- PYGB (glycogen phosphorylase B)
- QTRT1 (queuine tRNA-ribosyltransferase catalytic subunit 1)
- RABL3 (RAB, member of RAS oncogene family like 3)
- RELB (RELB proto-oncogene, NF-kB subunit)
- RHOB (ras homolog family member B)
- RNASEL (ribonuclease L)
- RNF126P1 (ring finger protein 126 pseudogene 1)
- RWDD2A (RWD domain containing 2A)
- SECISBP2 (SECIS binding protein 2)
- SERPINI2 (serpin family I member 2)
- SLC15A3 (solute carrier family 15 member 3)
- SLC27A5 (solute carrier family 27 member 5)
- SLC39A4 (solute carrier family 39 member 4)
- SLFN12 (schlafen family member 12)
- SMUG1 (single-strand-selective monofunctional uracil-DNA glycosylase 1)
- SOHLH2 (spermatogenesis and oogenesis specific basic helix-loop-helix 2)
- SPAG1 (sperm associated antigen 1)
- SPRYD7 (SPRY domain containing 7)
- STX1A (syntaxin 1A)
- TEC (tec protein tyrosine kinase)
- TGFBR1 (transforming growth factor beta receptor 1)
- THBS3 (thrombospondin 3)
- TNNT1 (troponin T1, slow skeletal type)
- TRAF6 (TNF receptor associated factor 6)
- TYW2 (tRNA wybutosine-synthesizing protein 2)
- UNC13B (unc-13 homolog B)
- ZDHHC14 (zDHHC palmitoyltransferase 14)
- ZMAT3 (zinc finger matrin-type 3)
- ZNF10 (zinc finger protein 10)
- ZNF250 (zinc finger protein 250)
- ZNF354A (zinc finger protein 354A)
- ZNHIT2 (zinc finger HIT-type containing 2)

Gene set: methyldopate-2940
